# KDM2B OE MOUSE GSE34691 CREEDSID GENE 354 DOWN

Organism: Mus musculus (genes given as human orthologs)
Source: ChEA3 benchmark signatures
Content: genes that go down after a single transcription factor is knocked out, knocked down or overexpressed (GEO study)

Genes (308):
SCLT1, ANXA8, OMA1, CLEC11A, AOC3, TMCO4, CBR3, SESN1, ECM1, F8, EXOSC5, IL7, ALDH3B1, ACAD11, TMEM176A, IL13RA1, RETSAT, EIF5A2, ZCWPW1, NETO2, EVA1B, RIGI, THBS3, CD74, ALMS1,
KYAT1, IL33R, CXCL10, CDK19, SAMD9L, CDKN2B, CRYZL1, ID3, ACTN3, RRAD, AKIP1, CRIP1, POLD4, ACADM, ZSWIM7, TMEM134, LAMA2, ETFDH, PEX11A, RANGRF, GABARAPL1, GEM, EMB, NQO1, CLIP4,
GSTA4, TAPBP, AK1, CDA, OLFML3, IRGM, APLF, RAB3IL1, ACAD10, ASPN, BCKDHA, PPP1R13B, CCL7, RAP2B, ABCA5, PSME2, PLEKHG4, CD47, ARRDC4, LYNX1, PFN2, CX3CL1, USP33, OTOR, KRTCAP2,
WDR31, CPT2, DSEL, MEDAG, SLC26A2, SAR1B, S100A6, PRUNE2, LGALS9, MPG, C3, THOP1, ANPEP, TES, FMOD, ARHGEF2, EGR1, PTGES3L, SNORD49B, NAAA, PBXIP1, NAXE, MANBA, CYB5R1, NMI,
TXNIP, TGFBI, NAT9, PFKL, NFKBIE, COTL1, ZCCHC3, KDM7A, RAB27B, KPTN, MATN2, TRIB3, ETS2, IL18, LRRC4C, HACL1, EDIL3, CAVIN4, NFKB2, SH3D19, IFI44, GJB2, MAP2K6, CDK5RAP3, H1-1,
LRRCC1, MMP9, ALDH1L2, NDN, CTHRC1, PCBP3, IFIT1, TNFAIP2, IQCB1, G6PC3, ACSF2, CRYL1, SLC16A4, PCK2, MAPKAPK3, ACOT2, S1PR3, MRPS6, IL1R1, HDDC3, GAS2, ACY3, TLR2, EMILIN1, TTLL1,
CSRP2, LXN, INPP5K, NLRP2, GSTA1, FETUB, CAPS2, IFI27, MALAT1, SERF1A, EEFSEC, S100A16, ITGA11, ARHGEF9, ABTB1, GLT8D2, IFNGR2, EPHB6, ENPP4, ERRFI1, ALDH6A1, ABLIM1, PRELID2, HAS2, SESN2,
MME, TCP11L2, CASP4, PHYKPL, IFT122, FSD1, ANGPT1, PSME1, KHDRBS3, NSUN3, MYO1B, KIZ, SLC5A3, ABCD2, YPEL3, CLK2, PLAT, ELOVL7, CIRBP, ACP6, IRF1, SLC7A11, SLC46A1, AKR1B10, WDR45,
VAMP8, ABCD1, IFI35, PENK, NARF, EDA2R, OSR1, MT1A, LAMTOR2, GATA6, GSS, UROD, TAFAZZIN, PERP, TMEM176B, SLC43A3, SCN3A, KANK3, CRABP2, GET1, MIR20A, SLC6A9, LBP, KYAT3, TBC1D32,
SCUBE3, ARHGEF6, COL3A1, MND1, DDT, MRC2, KCNJ2, BPHL, MIGA1, SULF2, MLH3, PYCR1, PCTP, GBE1, SMPD2, DAP3, RIPK3, VLDLR, DYSF, BLVRB, CHST1, IGSF10, ARHGEF19, ANK1, CTH,
HEBP2, MT2A, DHRS7, ECHDC3, SNX15, TARS2, XIST, STMN2, DECR1, CASP6, DYNC2LI1, QTRT2, ADAM8, AFAP1L2, DGKA, SPON2, FZD8, ABI3BP, APOBEC1, IL18RAP, PLA2G7, IGFBP4, LGR4, POSTN, FBXL6,
TMEM53, PPBP, SNORD49A, FAM229B, HACL2, BBX, ASAH2, ACADVL, S100A13, TST, HGF, THBS2, SLC18B1, ZFAND1, AQP1, PTN, PINK1, SFRP2, TTC3, PLCB3, HEY1, SLC5A7, CSAD, TGM5, CCL5,
SYT12, KLHL22, PLXNA3, BLNK, EML2, E2F5, NUPR1, CCL2
